CPC006 HT29 24H-BRD-K31342827-12.12
Homo sapiens, Enrichr library LINCS L1000 Chem Pert

Set type: genes differentially expressed after treatment with a drug or compound
Resource: https://clue.io/

Up-regulated or higher (181):
TANC2, ANO2, TCF12, JPT2, GADD45A, DECR2, NPR1, CCDC177, KIF18B, NR0B2, CDK4, ACD, IFT81, PTPN12, MLLT11, ITGB5, DSTNP2, SPP1, PVR, PLXDC1, DICER1, CIZ1, EP400, MPIG6B, CDKN2A,
HOXD3, ATP2B3, HNF4A, ACTR1A, CYP11B1, CDC20, GNAI2, NFE2L2, PEX1, LMX1B, PPFIBP2, GMNN, ART3, HHLA1, ZNF512B, CDC45, GTPBP3, ZNF79, STK4, CCDC6, KAT8, ST8SIA3, ZNHIT2, CACNA1D, CYP4A11,
TCTA, TACC2, GUCY1B2, SLC38A7, CCR3, DAPK1, GABRA3, KIAA0319, ALDH3A2, ARHGAP11A, CLN8, DRD2, FOXC2, CTBP2, TRPV6, ZNF787, CDC14A, PTGDR, DYNC2LI1, TRAP1, KRT31, CBX3, CLTA, PRPF18, DAG1,
GYPC, EDA, ABHD6, LAMA3, ZNF287, FAM168B, KAZALD1, CRX, FTL, ANO1, TNFRSF11B, RTN3, DNAJC9, DNAJC6, OGDH, EPHB2, ERBB3, MAB21L1, ADCYAP1, BFSP2, DDX31, HDGFL3, COX7C, HLA-F-AS1, HEY2,
HIGD1B, CTNNA1, CACYBP, GATAD1, HUS1, PTPRF, SLC17A7, FN1, NR1H2, OAT, ZC3H7B, DPM2, ATP2B2, ZNHIT3, ADAM20, ADRA1D, PPIA, CCL25, ADAT1, ITGA4, OMG, KRT84, C2orf72, MAT2A, PRKG1,
APOE, PROM1, DBI, ODR4, DAP, CA5BP1, CFH, BTF3P11, NOTCH1, CSF2, MAP2K5, LPAL2, P4HA2, GUCY1B1, BNIP3, TMEM106C, CLCN4, TALDO1, TLL2, UBE2J1, CCDC30, ZNF132, PEX5L, CDK16, RFPL2,
FAM53C, ADH5, RAD50, ZNF783, TANK, DUSP26, APAF1, AKR1C3, TM9SF1, SRGN, CYFIP1, RPL31, ELK1, CELSR3, AOC2, AIMP2, IRS4, EPN2, HNF4G, DDX4, LAMP2, NR0B1, HNRNPL, CBX6, RAB3GAP2,
COTL1, EEF1E1, KIAA0753, TGFB2, MBNL2, ZNHIT6

Down-regulated or lower (223):
ABCA1, ABCC6, ABHD5, ACHE, ACSBG1, ACTL7A, ACTN4, ADAMTS2, ADGRB3, ADORA1, AFF1, AGK, AHCYL2, AIF1, AK2, AKAP13, AKR1C1, AKR7A3, ALOX5AP, AMACR, AMIGO2, ANKRD12, AP3S2, APBB2, APEH,
API5, APOC1, APOF, AQP9, ARHGAP25, ARHGAP26, ARHGAP33, ARID1A, ARID3B, ARNT, ARPP19, ARRB2, ASAP3, ASMT, ASPN, ATG4B, ATP5MG, ATP6V0E1, ATP6V1D, ATRX, ATXN3, ATXN7L1, AURKA, BAZ2A, BBS10,
BCAN, BCAR3, BCR, BEND5, BEX4, BFAR, BHLHE41, BID, BLCAP, BLK, BLOC1S1, BMP1, BNC2, BRAP, BRINP3, BRIX1, BTF3, C1GALT1, C22orf31, CABIN1, CACNA1I, CAMK2B, CAPNS1, CAPRIN1, CASKIN2,
CBFA2T2, CBS, CCHCR1, CCL18, CD33, CD4, CD55, CD6, CD69, CD81, CDC42SE1, CDX1, CENPQ, CEP135, CFLAR, CGREF1, CHKB, CHL1, CIAPIN1, CLEC1B, CLN3, CLN5, CLPTM1, CNDP2, COL1A1,
COMT, COQ8A, CPM, CTNNA1, CTRB2, CTSE, CUL9, CXCL13, CYBA, CYLD, CYP1B1, CYP3A7, DACH1, DBP, DCAF8, DDB2, DDR2, DENR, DICER1, DLEC1, DNAI1, DNASE2, DNM1, DPF2, DSC3,
DTNA, DUSP7, EHD3, EIF2B3, EML3, EP300, EPB41L1, EPS8, EVA1B, EXOSC2, EXOSC4, FERMT2, FGF3, FKBP1A, FOXD2, FOXF1, FTH1, FXR2, GABBR2, GAPDH, GARRE1, GATA3, GCAT, GFAP, GFPT1,
GLP2R, GM2A, GNLY, GPR161, GUK1, H2BC8, HADH, HBB, HESX1, HNRNPH2, HSPA1A, ICAM3, IFI44L, IFNA2, IFRD1, IL16, INE1, ITGB3, ITGB4, ITSN1, KAT7, KAZN, KCND3, KHDRBS3, LEPR,
LOX, LPGAT1, LRRC15, MARS1, MBD2, METTL4, MISP, MYDGF, MYO1F, NOC2L, NOP14-AS1, NPC1, NPEPL1, NPRL2, NR2F6, NRAS, NUP133, OTOF, OXCT1, PHKG2, PIP4K2B, PMPCA, PNLIPRP2, PPAT, PPP1R14B,
PPP2R5D, PRKAR1B, PRR15L, RARB, REEP4, RETREG2, RPAP1, RRN3, RTL10, SMNDC1, SOX11, ST3GAL6, STAT5B, TAPBPL, TARBP1, TDRD3, TIAM1, TM4SF1, TMEM267, TRAPPC6A, TXNL4B, YJU2, ZXDB
